Organism: Homo sapiens
Source: Harmonizome dataset NIBR DRUG-seq U2OS MoA Box Gene Expression Profiles
Set type: drug perturbation
Association: gene-drug perturbation associations by differential expression of gene following drug perturbation
Measurement: gene expression by RNA-seq

Increased expression (24):
- PPDPF (pancreatic progenitor cell differentiation and proliferation factor)
- APRT (adenine phosphoribosyltransferase)
- FBXW5 (F-box and WD repeat domain containing 5)
- RPL31 (ribosomal protein L31)
- REX1BD (required for excision 1-B domain containing)
- COPZ1 (coat protein complex I subunit zeta 1)
- VAPA (VAMP associated protein A)
- PHPT1 (phosphohistidine phosphatase 1)
- UCK2 (uridine-cytidine kinase 2)
- UBE2C (ubiquitin conjugating enzyme E2 C)
- PNPLA6 (patatin like domain 6, lysophospholipase)
- LGALS1 (galectin 1)
- CLPP (caseinolytic mitochondrial matrix peptidase proteolytic subunit)
- SCO1 (synthesis of cytochrome C oxidase 1)
- BLVRB (biliverdin reductase B)
- SLC12A7 (solute carrier family 12 member 7)
- CD151 (CD151 molecule (Raph blood group))
- PSMD12 (proteasome 26S subunit, non-ATPase 12)
- GNG5 (G protein subunit gamma 5)
- EDF1 (endothelial differentiation related factor 1)
- RPS15 (ribosomal protein S15)
- PCOLCE (procollagen C-endopeptidase enhancer)
- RPLP2 (ribosomal protein lateral stalk subunit P2)
- NDUFA11 (NADH:ubiquinone oxidoreductase subunit A11)

Decreased expression (9):
GNL3L FSTL1 ANXA8L1 MCAT NOB1 HNRNPDL HRNR MAGEF1 CYB5A

Set: AA-90-YI00_0.1uM
Dose=0.1uM, 3-(5-(Aminomethyl)-1-oxoisoindolin-2-yl)piperidine-2,6-dione (Novartis, 59443280)
Link: https://pubchem.ncbi.nlm.nih.gov/compound/59443280
